Gene list: GR-144053
Species: Homo sapiens
Database: Enrichr library LINCS L1000 Chem Pert Consensus Sigs
Set type: genes differentially expressed after treatment with a drug or compound
Resource: https://maayanlab.cloud/sigcom-lincs/#/Download

Up-regulated or higher (245):
ABCG1 ACAT2 ACSL4 ACTL6A ADAM12 ADAMTS5 ADIRF ADSL AFP AGT ALOX5AP ANXA10 APEX1 APOC1 APOD ARMCX1 ARMCX2 ARMCX3 ARMCX5 ARMCX6 ARNT2 ASL ATP5MC2 BEX3 CA2
CALML3 CAVIN3 CD200 CD40 CD55 CD59 CDC25B CDH6 CDKN2C CEMIP CHI3L2 CHP1 CKAP4 CLNS1A CNIH1 COL3A1 COL4A1 COPS4 COPS7A COQ2 COXFA4L2 CRABP2 CREM CSRP1 CTSE
CXCL10 CXCL12 CXCL6 CYP4B1 DCK DKK1 DLK1 DMAC2L DOK5 EIF5 ETV5 EXT1 F2RL1 FASTKD3 FKBP11 FMO5 FST FUT8 FXYD5 FZD7 GABRP GATA3 GATA6 GBP1 GMFG
GPER1 GPX7 GRB7 GSTA1 GTPBP8 HACD3 HAS2 HAUS4 HNMT HSD17B2 HYAL1 ICAM2 IFI44 IFI44L IFIT1 IFIT3 IFNAR1 IKZF1 INHBB ISG15 ITGAE ITM2A JCHAIN JMJD6 KCTD14
KIF14 KIF20A KLK5 KRT10 KRT14 LAGE3 LBP LOX LSM2 LSM5 LSM6 LY96 MAMLD1 MAP3K4 MCTS1 MED28 MEST METTL17 MFAP2 MGAT2 MLLT11 MRPL12 MRPL17 MRPL20 MRPS12
MRPS16 MYCL MYOM2 NAT1 NDUFB6 NES NFATC3 NNMT NREP NSG1 NTS NXT2 OASL OLFML3 ORM1 ORMDL2 OXA1L OXTR P3H2 PCBD1 PCCB PCNA PDE4B PDLIM4 PENK
PGF PIN1 PLAC8 PLSCR3 PMF1 PMM2 PNOC POLE2 POLG2 POLR2L POLR3K PON3 POP4 POU2AF1 PPA2 PPIE PRMT5 PRPS1 PSMB5 PSMD10 PTX3 PUF60 PWP1 RAN RAPGEF5
RBFA RBM3 RBP1 RBX1 RFC2 RFTN1 RMDN1 RNASE6 RPA3 RPL36 RPL39L RPP38 RPRD1A RRP15 RTN2 RTP4 RUFY3 SAMSN1 SCGB1D2 SCGB2A2 SDR39U1 SELENOW SELL SERPINB9 SEZ6L2
SF3B5 SHMT2 SLC25A6 SLC2A5 SLC35G2 SLC39A14 SLC5A6 SLIRP SMAD1 SMARCA1 SNAI2 SNRNP40 SNRPB SNRPF SNRPG SOX11 SOX9 SPC25 SRGN SSR2 SSR4 SYNM TAGLN TCIM TESC
TFRC TIMM10 TM4SF1 TM4SF4 TM4SF5 TMEM176A TMEM176B TMEM204 TMSB15A TNFAIP6 TNFRSF12A TP53I3 TPRKB TXNDC9 UBE2E3 UBR7 UGT2B15 UGT2B28 VBP1 XYLT1

Down-regulated or lower (247):
NFIL3, GDPD3, ALDH5A1, ERAP2, KDM3A, SLC39A8, COG7, NR2F2, MAOA, EFCAB14, CA4, PEG10, IGF2BP3, TULP4, MKRN1, PDZK1IP1, SAT1, CFD, KDM5D, NEBL, ALDH3A2, MYO1D, SERINC5, LAMB1, OGT,
ANGPT1, PPL, SQOR, RAB6A, FUCA1, TGFA, F3, EIF1AY, ECM1, TXNIP, LMO3, GABRA2, ARL6IP5, SH3BP5, ACSF2, GPR137B, MFAP3L, SQSTM1, NOTCH2, RPS4Y1, CKB, RALGDS, COG5, TACSTD2, KANK1,
NBPF10, LAMP1, PTPRD, STX3, EPHX1, CAMP, NAMPT, MKNK2, TKT, MAP7, TCIRG1, FBXL5, IGFBP5, ESRP2, NAV2, BZW2, TUBB6, HK2, KYNU, RTN3, BPHL, IL2RG, ZNF91, C5AR1, COL4A3,
COLEC12, CALB1, TPBG, ATP6V1H, SATB2, MGP, TPSAB1, PYGL, NFIB, EGR1, UPP1, GALNT12, MAN1C1, PLOD2, HTRA1, FBP1, HOPX, KRT6A, SCNN1A, NVL, PLA2G2A, CPD, APLP2, ANXA1, TUG1,
FHL1, OGA, S100P, CLDN8, CTBP2, BASP1, FOXN3, CD46, GNA13, ATXN1, ADM, GPNMB, DSP, ADGRA3, ARRB2, REPS2, PLXNB2, OSBPL10, DMXL2, MMP12, CD177, AHNAK2, IPO13, CEACAM5, NDRG1,
ITM2B, GREM1, BSG, YWHAZ, RBM47, LRP4, DMTF1, NR2F1, SOX4, CLEC7A, OPN3, DHDDS, PHKA1, KLF6, THAP11, VAT1, PLBD1, CHST15, TSPAN1, ARPP19, NPIPB3, TMEM47, SPAG1, MXI1, GPSM2,
CALCOCO2, MACF1, HMOX1, AHR, UGP2, PICALM, PARM1, GNAQ, HLA-B, ADGRE5, ABHD17B, EXPH5, RAB25, FOSB, GAS7, CTSB, KLF5, RAB11FIP1, CADM1, CCL5, GABARAPL1, CTSV, MMP9, PSAP, LGALS3,
ASAP2, CEACAM6, CHN1, PGD, VGLL4, MYBL1, IQCE, RAD23B, TMT1A, PNISR, TNS3, ACKR3, RMND5A, COBL, FBLN1, IMPA2, LTBP1, VPS13C, PON2, CXADR, AGR2, FN1, STK24, SEL1L3, FGFR3,
LEFTY1, VPS37B, CD9, AQP9, SORD, CDH1, ATP1A2, SLC2A3, PRSS8, FGFBP1, TFF1, MUC5B, SALL1, IL1RN, CGA, WSB1, KRT18, CELSR1, RCN1, TPP1, PERP, ESRP1, DNAJB6, PARD3, S100A8,
CDH3, IGF2R, PCCA, ENO2, PPP1R9A, ENPP1, LYN, PDGFC, EPCAM, AHNAK, VAV3, SHTN1, TRAPPC6A, CPM, SYNE1, MSMB, ATP8A1, MYO5C, KCTD12, GPRC5A, RPS6KA1, ITGA8
